# Piroxicam_NCI-H2347

Organism: Homo sapiens
Source: Harmonizome dataset Tahoe Therapeutics Tahoe 100M Perturbation Atlas
Set type: drug perturbation
Association: gene-drug perturbation associations by differential expression of gene following drug perturbation
Measurement: gene expression by RNA-seq

Piroxicam perturbation in NCI-H2347 cell line (Tahoe Therapeutics)

Increased expression (100):
FTL, G0S2, PTMA, BHLHE40, VEGFA, GAPDH, RPS3, HMGA1, ZFP36L1, HSP90B1, RACK1, SEMA3B, PABPC1, CLDN4, TMSB10, ACTG1, MT2A, LDHA, LAMB3, EEF2, IGFBP3, HSPA8, IFI27, PKM, IFITM3,
IFI6, FOSL1, ENO1, GPX4, RPS8, ISG15, PPDPF, RPS19, RPL12, CSTB, RPL8, MKI67, KRT18, RPL23, RPL36, RPLP1, FOS, BNIP3L, AREG, CALR, RPS14, SET, RPS12, RPS17, RPS27,
PPP1R15A, CALM2, NFKBIA, PHLDA2, RPS6, TPI1, EEF1G, IFITM1, CST3, YBX1, MSN, UBE2C, S100A11, RPL28, RPS29, CD44, EIF4G2, HILPDA, RPLP2, S100A6, RNF213, STAT1, ARRDC3, FTH1, MX1,
LY6E, RPL37A, UQCRB, OAZ1, BNIP3, B2M, NACA, S100A10, P4HB, PARP14, DRAP1, VIM, RPL34, PDIA6, ITGA3, RPL18, ERO1A, IRF7, HLA-A, COX7C, PLP2, RPS10, TOP2A, SACK1A, PLAU

Decreased expression (100):
EXT1, FNDC3B, FN1, ITGA2, LPP, HSPA5, ZSWIM6, SAMD4A, EFNA5, TRIO, ERBIN, LIMCH1, MYO6, GOLGA4, SEC31A, PDLIM5, GBE1, AHNAK, VCL, RCOR1, CANX, DCBLD2, ABTB2, AP3B1, ARID4B,
CTNNA1, FNIP1, YWHAZ, UBE2H, STRN3, ZFAND3, SLC38A1, NF1, ALCAM, CD2AP, DSCAM, FBXO32, AKAP13, CLTC, ASH1L, NIPBL, OGA, PTK2, RAB1A, FBXO34, TTC3, CTNND1, ZNF292, NPEPPS, TXNRD1,
TNPO1, NUMB, AFF1, KDM3A, MYO1E, GFPT1, PTPN12, DTNA, ARHGAP5, BIRC6, RBM39, SMURF1, ARIH1, KDM6A, UBAP1, OCLN, AGAP1, NEDD4L, COPA, RICTOR, PLOD2, ANKRD17, KMT2C, RALGPS2, STAT3,
COPB1, ACBD3, CDK13, MARK3, TBL1XR1, IGF2BP2, UBR5, VMP1, CDC50A, ITCH, MON2, CNOT2, GSK3B, PIK3C2A, ATP1B1, GPCPD1, ARHGAP20, HELZ, TEAD1, ZNF148, PICALM, ARHGEF3, MDM2, LMO7, MARCHF6
